Perturbed factor: Neurod1 (DataSet_11_088)
Species: Mus musculus
Database: KnockTF
Method: differential expression after knockdown or knockout of a transcription factor or cofactor; direction is not given

Most changed genes, in the source's order (200):
Tal2, Ces2b, Tcstv3, AF067061, Jak3, Tcstv1a, Fosl1, Nanog, Lcn2, Timp1, Gm3716, Cfb, Egr2, Ccl12, Serpina3n, Agtr1a, 2900057B20Rik, Steap4, Agr2, Serpinb9g, Slc6a2, A2m, Ildr1, Ifi204, Grem2,
Edn2, Gfap, Gzmb, Cst7, Il13ra2, Rab3b, Eda2r, Serping1, Trem2, Pcolce, Prtg, Cebpd, Adam7, Gbp8, Mobp, Socs3, Ccl4, Atp10d, Bik, Cfi, Prtn3, Bcl3, Casp1, Ccl3, Cyp2b13,
Unc93b1, Slc37a2, Adad1, Hsd17b2, Papolb, Cd48, Mpeg1, C1qc, Fgl2, Nkx3-2, Wfdc17, 4930544G11Rik, Slamf1, Cxcl10, Ntf3, Cym, Gbp2, Ifit1, Trim30d, Emp3, Racgap1, Prl4a1, Glycam1, Pdlim3, Plscr2,
Trim30a, Cldn11, 1810019D21Rik, Mog, Gzmd, Ptgfr, Ly9, Casp12, Ccl2, Fcrl2, Akr1c18, Hdc, Il21, Klk4, Mroh2b, Ankrd33, C1qa, Ifi27l2a, Zbtb7c, Capza1b, Dlx3, Ms4a6d, Neurod1, Irs3, Icam1,
Clec7a, Ifnab, Lyz1, Csn3, Il1f10, Gadd45b, Cldn23, Gxylt2, Fcgr2b, Lif, Hoxc8, Fbxl7, C1qb, Ccl5, Ly86, Upp1, Clec4d, Cyp3a25, Tnfrsf1a, Slco1a5, Smlr1, Aldh3b2, Usp18, 2810032G03Rik, Doc2b,
Nat1, Gna14, Dleu7, Nlrc5, Muc1, Tyrobp, Rasal3, Hoxd9, Gpr15lg, Osmr, Nudt6, Antxr2, Myot, Cd3g, Eppk1, P2ry1, Tnnt2, Lrrc2, Tnni2, Cd44, Pik3ap1, Plac1, 4930480G23Rik, Sprr1a, Il13ra1,
Htr3b, C3, Slit3, Aox1, Lyz2, 4933407I05Rik, Ube2l6, Myc, Ifitm3, Wif1, Fyb1, Cxcl1, Matn3, Lad1, Fam167a, Glipr1l1, Glipr2, Apod, Tlr2, Rtp4, Cd68, Cd3e, Zbbx, Cyp2c38, Pdlim4,
1700010B08Rik, Mlkl, Fcgr3, Slc25a54, Ereg, Itgb2, Glrp1, Atp8b1, 1700069L16Rik, Fxyd3, Cxcl5, Tlr4, Gm8579, Tm4sf4, Bst2, Pdha2, Rpl3l, Prl7d1, Pgm5, Upk3b, Ins1, Naip5, Ang, Aif1, Clec4a3
